Set: SHISA2
Species: Homo sapiens
Database: Harmonizome dataset LINCS L1000 CMAP CRISPR Knockout Consensus Signatures
Description: shisa family member 2.  (NCBI Entrez Gene Database, 387914)
Link: https://ncbi.nlm.nih.gov/gene/387914
Set type: gene perturbation
Association: gene-gene associations by differential expression of gene A following perturbation of gene B
Measurement: gene expression by L1000 assay

Increased expression (250):
ZDHHC6, NVL, S100A2, AQP3, CXADR, BTG3, CXCL14, FABP1, LIMCH1, EIF4G1, DNMT3A, MXI1, AKR1C3, CEACAM1, SLIT2, ITGA6, PCK1, ASS1, TGFBR2, PMP22, PGAM1, H2BC5, TIMP3, EIF2S3, CRABP2,
AIM2, AMDHD2, WDR26, ADH1B, DSP, YIPF5, PIEZO2, CST6, HSD11B2, LHFPL2, LOX, WT1, RARRES2, GLOD4, B4GALT1, BRD4, TOX3, KRT17, UGT2B17, CNIH4, EPHB2, CYP4B1, USP7, MMP12, DNAJA1,
SLC39A8, PNN, LAPTM4B, CDA, SLPI, COL5A1, C21orf91, ZNF281, KRT14, NFKBIA, SEMA3B, HPGD, CLEC2B, PPP4R3A, SERINC5, CLIC5, CRK, LAMP3, MYO1B, LAMB3, SON, RXRA, PAICS, CARMIL1, MALL,
AKR1C2, CASP2, TMEM45A, SMAD6, PTGER4, KIF14, IL7R, POSTN, CTSA, SEMA3C, UXT, CTSV, GABRE, TXN, EXOC5, CALD1, HPD, CHEK2, ZBTB35, CEACAM7, BHMT2, ADAM10, FAM120A, ALDH3A2, JMJD6,
ZG16, KTN1, EZR, CCT5, PLAAT3, MUC4, PCYOX1, MED1, ADORA2B, CLCA4, COL8A1, ST6GAL1, FABP4, AKR1C1, CEBPA, CCL20, ZFAND5, HACD3, PMEL, TNFSF10, EDNRB, SLAMF7, AGAP1, NDNF, CXCL9,
KLF13, SLC26A3, HSP90AA1, CES1, ALPP, CTSZ, PON3, KRT16, ENO2, GAB2, UPB1, PPARG, TPD52, FNDC3B, CASK, MET, PKD1P1, PDE2A, IVNS1ABP, TDP2, KLK7, PSMA1, CITED2, LRRC1, LUM,
PPFIA1, CXCL13, ADM, PSMF1, TNFSF4, ASAP1, OSTM1, DCBLD2, HPS5, ANTXR1, ACKR3, ATP6V0E1, PODXL, NPIPA1, KYNU, FZD5, CA4, AKR1B10, EGFL6, MCCC2, TENT4A, ETS1, SF3B1, HNRNPAB, HOXD1,
MS4A12, RAB14, PUM1, SMAD7, SENP6, POP5, CCL14, COL4A2, KIF23, MDM4, MCM2, CHN1, SATB2, CBX1, PEPD, GTF2H1, REEP5, RPS6KA3, COL11A1, LCP1, ACTN4, MAN2A1, MED13, ATG5, TPP1,
ZWILCH, BST2, FHOD3, S100A7, CAPRIN1, COMP, WSB1, ALDH1B1, CCN3, PLAT, ATP6V1C1, FLRT2, TCF7L2, SRSF1, SKIL, SET, HOXB7, LYPD1, TNIP1, PUF60, EIF6, EPAS1, NR5A1, ARNT2, FRS2,
EMP2, CDH17, THRAP3, BMP6, FOLR1, SRSF10, RUNX3, MAT2B, CDH3, TAF9B, CCL4, PPP2R5E, RAB38, SLC7A11, CDHR5, NNT, WIPF1, OSBPL10, CUL1, DAPK1, TOR1B, STAT1, NCOA3, CASP10, PAXBP1

Decreased expression (249):
PROM1, DLK1, LYZ, SYNGR3, ALDH1A1, NIBAN1, MYBPC1, CST3, PEG3, SNCA, APOD, TNNT1, AZGP1, PTK2, SERPINA1, TSPYL5, LGALS1, TM9SF3, PTPRN2, SAMD4A, GABRP, TCN1, TIMP1, MANSC1, TFF1,
EEF1A2, PPM1H, CLU, SERPINF1, KLHL41, MB, TESC, ECM1, SOX9, BASP1, TFF3, DHRS2, FHL1, MXRA7, FGF13, XYLT1, LTF, ACTA1, DES, MYL6B, MYL1, ASNS, COBL, TRPS1, RTN2,
MYL2, CXCL12, CX3CR1, NOTCH2NLA, KRT19, LDB3, ARID4A, GRIA2, BAMBI, CYP1B1, COL9A3, ATP1A2, SYNM, TTN, HBD, GLUL, MYH2, CREB3L1, CHI3L2, CKM, COQ8A, S100P, CYBA, SLN, HOPX,
AGR2, ARMCX1, CHN2, KCNJ16, PLCB1, GAD1, MLF1, SPAG16, MBD1, MAP7, ATP2A2, MUC5AC, ACTN2, PLLP, CPVL, FGFR3, SPON2, GYG1, ARHGAP6, CNTN1, ADAMTS1, PPP1R3C, KLK11, PLSCR1, SLC2A10,
TUBB2A, ENTPD3, FST, BCAS1, PLTP, DYNLL1, NLGN4X, NEBL, RAP1GAP2, MSMB, MYOT, F3, CLEC11A, MYBL1, PHLDA1, MT1F, CSRP3, FLNC, CEP15, NPY1R, SMPX, SPATS2L, SFRP1, MAP3K5, IGFBP5,
EFHD2, ANXA1, SRPX, SERPINA3, ID1, AQP1, TJP2, VCAN, SNX10, NPTX2, PLBD1, THBS4, TUBA1A, SCG5, ZNF652, BEX1, BTF3P11, GAPDH, PLEKHB1, STK39, MAGED1, TLE4, PLD3, IDH2, PDLIM5,
CYRIA, LCN2, AGT, KAT2B, SPOCK1, TIMM22, NMU, GSTM3, NME4, NPIPB3, CD302, RARRES1, NRIP3, VNN1, ELAPOR1, APLP2, TCEAL1, MAPK13, OCRL, C1orf54, RNASET2, PNPLA4, DPYSL2, ANO10, PPP1R9A,
FKBP1B, MSLN, G0S2, TNNC1, CILP, TLR5, HMGCS1, TSPO, SLC15A2, TSPAN5, EIF5A, ANXA6, TMEM158, EFR3A, ME1, FABP5, PBX1, ATP8B1, ZSCAN18, SVIL, ZNF721, HS3ST1, NPY, TPPP3, CPQ,
TOB1, TNNI2, NCALD, CPE, IQCK, GATM, COL2A1, GSAP, ELK3, GALNT7, MT1E, GALC, PYGM, BIN1, ATP8A1, ELOVL2, TPM3, NBEAL2, ZNF329, KLF10, TNNC2, PPP2R3C, KDELR3, NDRG2, CHAC1,
ATP2A1, TFF2, IKBKE, GLB1L2, PHYH, MCUB, DYNC2LI1, HAUS2, PSD3, SERHL2, SCRG1, ZNF160, MMP9, CKMT2, SLC5A6, FBN2, CASQ2, ADAM28, GPRC5B, RAB3B, FAM107A, TXNIP, FABP7, BBOF1
